# BRD-K12906962_-666_MCF7_6.0_h_10.0_um

Organism: Homo sapiens
Source: Harmonizome dataset LINCS L1000 CMAP Signatures of Differentially Expressed Genes for Small Molecules
Set type: small molecule perturbation
Association: gene-small molecule associations by differential expression of gene following small molecule perturbation
Measurement: gene expression by L1000 assay

Increased expression (54):
1060P11.3, ACSL3, ANKRD10, AREG, BHLHE40, BNIP3L, CAST, CAV1, CCNG2, CHRDL1, CLU, CXADR, CXCL13, CYP51A1, DDIT4, DPT, DUSP4, DUSP6, F2RL1, FADS1, FN1, FOXO3, H2AZ2, HBP1, HMGCR,
HMGCS1, IER3, IL6ST, INSIG1, KDM3A, LDLR, MSMO1, NEDD9, NFKBIA, NPY1R, PALLD, PER1, PLPP2, PXMP2, RAB11FIP1, RARRES2, SCD, SERPINA3, SFN, SIK1, SLC12A2, SLC2A6, TACSTD2, TCIM, TNFSF10,
TNNT1, TRIB3, TSC22D3, TUFT1

Decreased expression (13):
- CLEC2B (C-type lectin domain family 2 member B)
- DDX42 (DEAD-box helicase 42)
- DLK1 (delta like non-canonical Notch ligand 1)
- HMGCS2 (3-hydroxy-3-methylglutaryl-CoA synthase 2)
- PFKP (phosphofructokinase, platelet)
- SLC26A2 (solute carrier family 26 member 2)
- SPRY2 (sprouty RTK signaling antagonist 2)
- ST6GAL1 (ST6 beta-galactoside alpha-2,6-sialyltransferase 1)
- SUPV3L1 (Suv3 like RNA helicase)
- TSEN2 (tRNA splicing endonuclease subunit 2)
- UCP2 (uncoupling protein 2)
- UTP14A (UTP14A small subunit processome component)
- WT1 (WT1 transcription factor)
